Organism: Homo sapiens
Source: Enrichr library LINCS L1000 Chem Pert
Set type: genes differentially expressed after treatment with a drug or compound
Resource: https://clue.io/

Up-regulated or higher (168):
AAK1, AASS, ABI2, ACAA2, ACSBG1, ACTG1, ADCY2, ADCYAP1, ADH5, AKAP8L, AKR1B1, ALDOB, AMIGO2, AMZ2, ANP32A, ANXA2P1, ANXA2P2, APEH, APOBEC3A, APOBEC3B, AQP1, ARHGAP33, ARID1A, ARIH1, ASIC2,
ASRGL1, ATP2A3, ATP6V0A2, ATXN2L, AURKA, BAP1, BNC2, BSPRY, BTD, C11ORF48, C11orf71, C1orf35, C2CD5, C5, C6orf62, CA4, CAPN10, CAPZA2, CARMIL1, CCDC59, CCL25, CCR9, CD44, CD81, CDHR1,
CDKN1C, CENPS, CEP68, CEP76, CFH, CHD8, CHRNA9, CLEC4A, CLN3, CLN8, CLU, COL1A1, COMMD8, COQ8A, CPN2, CREB1, CRKL, CXCL11, CYP1A2, CYP51A1, DBH, DCAF10, DDB1, DDX18, DICER1,
DKK3, DMWD, DPM2, DRD2, DYNC2LI1, EDEM2, ENSA, ENTREP3, EP300, EPOR, EPS8, ERAP1, ERGIC3, ERLIN1, FAM149B1, FBLN1, FBXO9, FDFT1, FOXC2, FOXRED2, FRZB, GRIK1, GRM5, GYG2, HDAC6,
HDGFL3, HEBP1, HEMK1, HERC6, HIVEP1, HLTF, HNF4G, HNRNPAB, HSP90B1, HSPH1, HTR5A, ILK, ITGA4, ITGB3, ITPR1, KCNK5, KNG1, KRT31, LAP3, LOXL1, LOXL3, LYRM1, MELK, MIA2, MPIG6B,
MYLK, NALF1, NPBWR2, NPRL3, NR2F6, PAX8, PHGDH, PKP3, PMP22, PMPCA, PNLIPRP2, PNMA2, POLD4, PPARG, PPIL2, PRCP, PTK2B, PTMA, RARB, REEP5, REX1BD, SERPINA6, SH3BP5, SLC14A2, SLC27A3,
SMC1A, ST3GAL6, STXBP2, SYNGR3, TCERG1, TCF12, TLCD3A, UBQLN2, UTP14A, VWA7, WASHC3, ZNF395, ZNF586, ZNF839, ZNF84, ZNF93, ZNRF4, ZP2

Down-regulated or lower (53):
LIPA JADE2 DPP6 HHEX STAT5B CLN3 ARL4D ADK FCER1G ALDOA CEP57 CLEC2B CDK10 ATP5MG KAZN WIPF2 CTNNA1 EIF4A1 CALU LAX1 ATRX ARID3B DNAJA2 ANAPC5 RXYLT1
TM4SF1 AP3S2 ALOX5 LPGAT1 TCEA2 ABHD2 ATF7IP ALDH9A1 EYA2 BLOC1S1 DCUN1D4 ACO2 POP4 DAXX TMEM97 OXCT1 ESRP2 EGFR ADAMTS7 ECEL1 B4GALT4 DEGS1 NRG1 FN3K FAM50A
CLEC1B COPB2 NPR2

Set: CPC006 AGS 6H-BRD-K52075040-44.4
